# Apalutamide_NCI-H460

Organism: Homo sapiens
Source: Harmonizome dataset Tahoe Therapeutics Tahoe 100M Perturbation Atlas
Set type: drug perturbation
Association: gene-drug perturbation associations by differential expression of gene following drug perturbation
Measurement: gene expression by RNA-seq

Apalutamide perturbation in NCI-H460 cell line (Tahoe Therapeutics)

Increased expression (100):
- PDE4D (phosphodiesterase 4D)
- CDH11 (cadherin 11)
- PSD3 (pleckstrin and Sec7 domain containing 3)
- CD55 (CD55 molecule (Cromer blood group))
- PDE10A (phosphodiesterase 10A)
- EFNA5 (ephrin A5)
- COL5A2 (collagen type V alpha 2 chain)
- FN1 (fibronectin 1)
- NALF1 (NALCN channel auxiliary factor 1)
- ASPH (aspartate beta-hydroxylase)
- PLCB1 (phospholipase C beta 1)
- PDE3A (phosphodiesterase 3A)
- CDH13 (cadherin 13)
- DST (dystonin)
- SPOCK1 (SPARC (osteonectin), cwcv and kazal like domains proteoglycan 1)
- MAML3 (mastermind like transcriptional coactivator 3)
- PITPNC1 (phosphatidylinositol transfer protein cytoplasmic 1)
- GDA (guanine deaminase)
- P3H2 (prolyl 3-hydroxylase 2)
- PM20D1 (peptidase M20 domain containing 1)
- SMYD3 (SET and MYND domain containing 3)
- DPP10 (dipeptidyl peptidase like 10)
- PCBP3 (poly(rC) binding protein 3)
- PDLIM5 (PDZ and LIM domain 5)
- ADAMTS6 (ADAM metallopeptidase with thrombospondin type 1 motif 6)
- EPB41L3 (erythrocyte membrane protein band 4.1 like 3)
- COL4A5 (collagen type IV alpha 5 chain)
- NRCAM (neuronal cell adhesion molecule)
- PTPRM (protein tyrosine phosphatase receptor type M)
- IMMP2L (inner mitochondrial membrane peptidase subunit 2)
- SLC2A13 (solute carrier family 2 member 13)
- AGAP1 (ArfGAP with GTPase domain, ankyrin repeat and PH domain 1)
- KYNU (kynureninase)
- PRKN (parkin RBR E3 ubiquitin protein ligase)
- DOCK4 (dedicator of cytokinesis 4)
- COL8A1 (collagen type VIII alpha 1 chain)
- FNDC3B (fibronectin type III domain containing 3B)
- TRIO (trio Rho guanine nucleotide exchange factor)
- DOCK5 (dedicator of cytokinesis 5)
- SPTBN1 (spectrin beta, non-erythrocytic 1)
- PLEKHA5 (pleckstrin homology domain containing A5)
- DYNC1H1 (dynein cytoplasmic 1 heavy chain 1)
- SLC39A8 (solute carrier family 39 member 8)
- TBXT (T-box transcription factor T)
- ADGRD1 (adhesion G protein-coupled receptor D1)
- RAD51B (RAD51 paralog B)
- ADARB2 (adenosine deaminase RNA specific B2 (inactive))
- AUTS2 (activator of transcription and developmental regulator AUTS2)
- GRAMD1B (GRAM domain containing 1B)
- SEMA3A (semaphorin 3A)
- NPAS2 (neuronal PAS domain protein 2)
- SLC7A2 (solute carrier family 7 member 2)
- CSGALNACT1 (chondroitin sulfate N-acetylgalactosaminyltransferase 1)
- RPH3AL (rabphilin 3A like (without C2 domains))
- CACNA2D3 (calcium voltage-gated channel auxiliary subunit alpha2delta 3)
- LSAMP (limbic system associated membrane protein)
- PRELID2 (PRELI domain containing 2)
- ANTXR1 (ANTXR cell adhesion molecule 1)
- RTN1 (reticulon 1)
- SMOC1 (SPARC related modular calcium binding 1)
- LAMC1 (laminin subunit gamma 1)
- MYOF (myoferlin)
- CHL1 (cell adhesion molecule L1 like)
- COL4A6 (collagen type IV alpha 6 chain)
- KIAA0825 (KIAA0825)
- SAMD4A (sterile alpha motif domain containing 4A)
- LIMCH1 (LIM and calponin homology domains 1)
- CDC42BPA (CDC42 binding protein kinase alpha)
- SLC44A1 (solute carrier family 44 member 1)
- CTNND2 (catenin delta 2)
- EXT1 (exostosin glycosyltransferase 1)
- CTSC (cathepsin C)
- DCBLD2 (discoidin, CUB and LCCL domain containing 2)
- GLIS3 (GLIS family zinc finger 3)
- PDE7B (phosphodiesterase 7B)
- GPRIN3 (GPRIN family member 3)
- ZC3HAV1 (zinc finger CCCH-type containing, antiviral 1)
- SRGAP1 (SLIT-ROBO Rho GTPase activating protein 1)
- ATXN1 (ataxin 1)
- TTC28 (tetratricopeptide repeat domain 28)
- SH3KBP1 (SH3 domain containing kinase binding protein 1)
- RASSF8 (Ras association domain family member 8)
- ZEB2 (zinc finger E-box binding homeobox 2)
- EXOC4 (exocyst complex component 4)
- TENM3 (teneurin transmembrane protein 3)
- IGF1R (insulin like growth factor 1 receptor)
- NHS (NHS actin remodeling regulator)
- PBX1 (PBX homeobox 1)
- CADM2 (cell adhesion molecule 2)
- PALLD (palladin, cytoskeletal associated protein)
- NCKAP5 (NCK associated protein 5)
- PDE1C (phosphodiesterase 1C)
- MBD5 (methyl-CpG binding domain protein 5)
- BCAS3 (BCAS3 microtubule associated cell migration factor)
- ATP2B1 (ATPase plasma membrane Ca2+ transporting 1)
- DENND1A (DENN domain containing 1A)
- RABGAP1L (RAB GTPase activating protein 1 like)
- PRKAA2 (protein kinase AMP-activated catalytic subunit alpha 2)
- AOPEP (aminopeptidase O (putative))
- SLC7A11 (solute carrier family 7 member 11)

Decreased expression (100):
GAPDH, HSP90B1, TMSB10, FTL, HSPA5, VIM, PTMA, CXCL8, RPLP1, RPS6, PABPC1, NDRG1, TPT1, EIF1, RPS19, RPL35A, RPS23, HSPD1, RPL19, NUCKS1, MT2A, RPL12, RPS8, RPL31, HILPDA,
RPLP0, RPS24, P4HB, HSP90AB1, S100A10, RPL23, RPL37A, RPS12, SLC2A3, POTEF, S100A6, EIF4A1, ERO1A, NAP1L1, RPL26, B2M, RPLP2, DDIT4, PDGFA, WDR45B, SLC25A5, VDAC1, RPL36, RPL9, RPS14,
RPL36A, RPL7A, PDIA3, UBC, GPRC5A, RTN4, HLA-A, RBPJ, GNAS, RPS27, RPS29, RPS27A, KMT2E, RPL11, RPS21, FTH1, GARS1, GOLGA4, STC1, RPL34, ACTG1, PFN1, RPS25, RPS3, PGK1,
YBX1, LOC112694756, PDIA6, RPL37, RPS16, UBA6, SPAG9, SEPTIN7, RACK1, RPL28, RPS13, POLR2A, PHLDA1, SCD, RPL35, NUP58, TAF1D, IER3, PKM, FOSL1, RPL8, RPS11, RPL13A, PCBP2, ATP5F1E
